Organism: Homo sapiens
Source: Harmonizome dataset Tahoe Therapeutics Tahoe 100M Perturbation Atlas
Set type: drug perturbation
Association: gene-drug perturbation associations by differential expression of gene following drug perturbation
Measurement: gene expression by RNA-seq

Increased expression (100):
- SOD2 (superoxide dismutase 2)
- HIVEP2 (HIVEP zinc finger 2)
- SPAG9 (sperm associated antigen 9)
- ZFAND3 (zinc finger AN1-type containing 3)
- MYH9 (myosin heavy chain 9)
- USP9X (ubiquitin specific peptidase 9 X-linked)
- NEDD4L (NEDD4 like E3 ubiquitin protein ligase)
- TRIO (trio Rho guanine nucleotide exchange factor)
- EPB41L2 (erythrocyte membrane protein band 4.1 like 2)
- NAV2 (neuron navigator 2)
- DCBLD2 (discoidin, CUB and LCCL domain containing 2)
- CXCL8 (C-X-C motif chemokine ligand 8)
- CD44 (CD44 molecule (IN blood group))
- CRY1 (cryptochrome circadian regulator 1)
- ICAM1 (intercellular adhesion molecule 1)
- ATP13A3 (ATPase 13A3)
- CADM1 (cell adhesion molecule 1)
- MAGI2 (membrane associated guanylate kinase, WW and PDZ domain containing 2)
- OGA (O-GlcNAcase)
- ITGB1 (integrin subunit beta 1)
- NAMPT (nicotinamide phosphoribosyltransferase)
- RBM39 (RNA binding motif protein 39)
- TNIP1 (TNFAIP3 interacting protein 1)
- HSP90AB1 (heat shock protein 90 alpha family class B member 1)
- ALCAM (activated leukocyte cell adhesion molecule)
- JMJD1C (jumonji domain containing 1C)
- SDC4 (syndecan 4)
- ERBIN (erbb2 interacting protein)
- EEF1A1 (eukaryotic translation elongation factor 1 alpha 1)
- THBS1 (thrombospondin 1)
- LAMP2 (lysosome associated membrane protein 2)
- FAT1 (FAT atypical cadherin 1)
- UGCG (UDP-glucose ceramide glucosyltransferase)
- BIRC3 (baculoviral IAP repeat containing 3)
- NPM1 (nucleophosmin 1)
- EPS8 (EGFR pathway substrate 8, signaling adaptor)
- SPARC (secreted protein acidic and cysteine rich)
- QKI (QKI, KH domain containing RNA binding)
- AHR (aryl hydrocarbon receptor)
- CYLD (CYLD lysine 63 deubiquitinase)
- GLS2 (glutaminase 2)
- KDM6A (lysine demethylase 6A)
- FNIP1 (folliculin interacting protein 1)
- NAP1L1 (nucleosome assembly protein 1 like 1)
- IPO7 (importin 7)
- RB1CC1 (RB1 inducible coiled-coil 1)
- CCNL1 (cyclin L1)
- HIF1A (hypoxia inducible factor 1 subunit alpha)
- UVRAG (UV radiation resistance associated)
- SNX9 (sorting nexin 9)
- CCBE1 (collagen and calcium binding EGF domains 1)
- NRXN3 (neurexin 3)
- EEF2 (eukaryotic translation elongation factor 2)
- WTAP (WT1 associated protein)
- EIF4G2 (eukaryotic translation initiation factor 4 gamma 2)
- CHD1 (chromodomain helicase DNA binding protein 1)
- MCTP1 (multiple C2 and transmembrane domain containing 1)
- ABTB2 (ankyrin repeat and BTB domain containing 2)
- PABPC1 (poly(A) binding protein cytoplasmic 1)
- CUL3 (cullin 3)
- WAC (WW domain containing adaptor with coiled-coil)
- DSCAM (DS cell adhesion molecule)
- SMG1 (SMG1 nonsense mediated mRNA decay associated PI3K related kinase)
- ARL5B (ARF like GTPase 5B)
- PPP4R4 (protein phosphatase 4 regulatory subunit 4)
- IGF2R (insulin like growth factor 2 receptor)
- AFDN (afadin, adherens junction formation factor)
- PUM2 (pumilio RNA binding family member 2)
- ANKHD1 (ankyrin repeat and KH domain containing 1)
- STT3B (STT3 oligosaccharyltransferase complex catalytic subunit B)
- SMURF2 (SMAD specific E3 ubiquitin protein ligase 2)
- PICALM (phosphatidylinositol binding clathrin assembly protein)
- NR3C1 (nuclear receptor subfamily 3 group C member 1)
- FN1 (fibronectin 1)
- SFTPA2 (surfactant protein A2)
- PAWR (pro-apoptotic WT1 regulator)
- HNRNPA2B1 (heterogeneous nuclear ribonucleoprotein A2/B1)
- IARS1 (isoleucyl-tRNA synthetase 1)
- LCORL (ligand dependent nuclear receptor corepressor like)
- MED13 (mediator complex subunit 13)
- AFF4 (ALF transcription elongation factor 4)
- PTK2 (protein tyrosine kinase 2)
- SCAF8 (SR-related CTD associated factor 8)
- HUWE1 (HECT, UBA and WWE domain containing E3 ubiquitin protein ligase 1)
- ADAM17 (ADAM metallopeptidase domain 17)
- WDR43 (WD repeat domain 43)
- TJP2 (tight junction protein 2)
- CRIM1 (cysteine rich transmembrane BMP regulator 1)
- DDX3X (DEAD-box helicase 3 X-linked)
- ABL2 (ABL proto-oncogene 2, non-receptor tyrosine kinase)
- USP12 (ubiquitin specific peptidase 12)
- ARID5B (AT-rich interaction domain 5B)
- NUP153 (nucleoporin 153)
- ELL2 (elongation factor for RNA polymerase II 2)
- GPHN (gephyrin)
- OSBPL8 (oxysterol binding protein like 8)
- TUSC3 (tumor suppressor candidate 3)
- CNOT1 (CCR4-NOT transcription complex subunit 1)
- APP (amyloid beta precursor protein)
- DENND5A (DENN domain containing 5A)

Decreased expression (100):
VIM, GBE1, NDRG1, RPS6, HSP90B1, IGFBP3, PLIN2, MT2A, FTL, RPS3, TMSB10, KCNMA1, STC1, HSPA5, LDHA, RPS8, FRMD4A, VEGFA, RAI14, HILPDA, GAPDH, ADM, IER3, ZFP36L1, RPL35A,
P4HB, PDE10A, ZMYND8, RPS12, IQCJ-SCHIP1, P4HA1, S100A9, GDF15, RPL37A, AGAP1, B2M, RPL23, IL1RAPL1, RPLP1, TANC2, RPLP2, FRMPD4, WSB1, BASP1, AKAP12, MMP12, DEPP1, PTMA, ENO1, EGFR,
RPS27A, RPS13, EGR1, IMMP2L, FTH1, LRRFIP1, TFPI2, LOC112694756, RPS19, RPS10, RPL36, RPS14, PKM, RNF213, HMGA2, RACK1, HLA-B, CDCP1, RPL35, ERRFI1, RPS16, RPL26, RPS29, PHF21A, LOX,
SNX14, PLOD2, ZHX2, TMEM158, NGLY1, RAD51B, RPL13A, ZCCHC7, HLA-A, PFN1, RPL27A, BTG1, RPS23, RPL11, TMEM132D, SUPT3H, RPL36A, HDAC8, CITED2, AFF3, FLOT1, SMYD3, RPL19, IFITM3, RPS24

Gene list: Ouabain (Octahydrate)_SNU-423
Ouabain (Octahydrate) perturbation in SNU-423 cell line (Tahoe Therapeutics)
